Gene list: Myc-Dependent Amls Nr4A Receptors GSE124963 1
Species: Homo sapiens
Database: Enrichr library RNAseq Automatic GEO Signatures Human
Study: GSE124963
Set type: genes differentially expressed between conditions of a GEO RNA-seq study

Up-regulated or higher (250):
PPP1R16B, CD36, SWT1, IL4R, POPDC1, SORL1, SYTL3, OSBPL11, PLEKHG2, ETS1, TMEM63B, TENT5A, HECA, SNAP25, PIK3R6, ARRDC3, GNG11, CTSB, PRDM1, RAB31, RASAL2, IL7R, KCTD7, PPFIA4, WARS1,
MCAM, SHISAL1, CBLB, MTMR11, SH2D2A, MAP7, CD8A, CDC25C, TCF4, PIK3R3, ELL2, KATNAL1, PTPRN, FYN, CD86, STAT4, ZNF219, BAMBI, SPTAN1, PIF1, SYAP1, MS4A7, CCL24, RUBCN, MICALL2,
HIPK2, SLITRK4, TUBB3, EBF1, KSR1, SLC6A13, KIAA1217, NTRK1, MDGA1, KIT, CYTIP, CREM, SSBP2, RCAN3, TYMP, CDHR1, SAMD8, SLC6A12, PCDH7, CPNE3, PKIB, TMT1A, NCKAP1, PTPRC, KIFC3,
TGM2, CHST2, ZER1, GPAT3, FGL2, IL4I1, RAB8B, CCNG2, NPTX1, BMF, H1-0, NCS1, GCNT1, TCP11L2, STAT2, SMPDL3A, PIK3C2A, FGD2, ANXA1, ZSWIM8, BEX1, ZFYVE16, ENPP1, FAM20C, RAB11FIP1,
TFE3, PCMTD1, IL10RA, ARID5B, BRD8, FOXO1, IRF9, PHF21A, CD38, KIAA0513, TRIM38, SLC12A6, TTC7B, CD83, DNMT3B, PLXDC2, HLA-DRA, SLC37A2, SECISBP2L, MEIKIN, COL7A1, ABTB2, LINC03040, NABP1, PSD3,
PADI4, MS4A14, EEIG2, LMBRD1, ANO8, SEMA6B, TBC1D8, ERN1, ARTN, BCL6, FGD6, RAPGEF2, TREM2, CRLF2, KLHL5, HMGB3, AMY1C, HBP1, NCOA3, IGLON5, NTS, MAML3, FCGR2A, KCTD21, PLSCR1,
BTG1, IGFLR1, PDE4B, RESF1, DSC2, VCAN, TLR6, FZD1, FTH1, ARHGAP31, LPXN, MSC, TP53INP1, MT2A, GPC1, BNIP3L, GP1BB, ITGB7, GRK5, SAT1, SEMG1, AFDN, EEPD1, DNMBP, SMIM14,
CASP7, XYLT1, TPST1, IGFBP4, MICAL2, MYO7A, IPO13, DAPP1, SNTB2, APAF1, CYTH1, SEC14L1, THBS1, RTL6, SGK1, DNAH17, MELTF, PTPN14, ITPR1, ABHD4, SLA2, GZMB, NUAK1, BIN1, PDE3A,
SMOX, FAT1, FADS3, FURIN, AP1S2, S100P, AKNA, ESPL1, TIMP1, MX2, KYNU, GAS7, APH1B, MEFV, CENPE, ABTB3, SPATS2, YPEL5, GLIPR2, KIF18A, CD55, HTRA3, METRNL, PHLDA1, NR4A3,
SEL1L3, SLFN5, PECAM1, AXL, KLHL24, NFKB2, ARHGAP21, PTPRO, NAMPT, TLE4, ABCA1, SLC43A2, MEGF9, CDCA2, HGSNAT, FLNB, AC079325.6, DOCK4, CDS2, SERPINB1, SIPA1L1, PRL, DEPDC1, GPR183, SLC44A1

Down-regulated or lower (250):
KLHL21, SLC16A1, PHACTR3, TFB2M, P2RY11, GNL3, WDR3, UMPS, RAB44, TRPM2, TFAP4, BCS1L, AMER1, TFRC, RRP15, SMYD5, CLUH, EARS2, STEAP3, IPO4, RRP1, YDJC, PYCR3, CARD9, KCNK5,
MIEF1, SLC1A5, AEN, XPO5, PODXL2, LRFN4, NTSR1, COLGALT1, NREP, CCDC86, TSPOAP1, ST3GAL4, TRIM14, UBE2G2, METTL1, JAG1, UTP20, BMP8B, MAPK12, ALG3, MARS2, PER2, BRIX1, PDCD11, ENTR1,
HPDL, POLR1A, PM20D2, PFAS, DDX31, ALDH1B1, FARSA, IFRD2, DDN, CERKL, NLE1, ISG20L2, NOL6, ABCC4, DHODH, PNPT1, GEMIN4, ATAD3A, ECE2, POLR3H, CA2, FARSB, TRMT10C, NDUFAF4, PPAT,
SLC25A19, DPH1, SLC25A32, RABEPK, CYCS, TASL, URB2, POLR3G, DKC1, TYSND1, P2RY2, RIOK1, IRAK1, DHX37, PUS1, TOMM5, KANK1, CHST13, WT1, ERLIN1, TWNK, SPN, EIF4EBP1, TSR1, MRTO4,
SLC39A14, EXOSC2, PPAN, GRWD1, NAT10, URB1, CCND2, AMPD2, NIP7, LAT2, MRPS2, SEMA3G, TXLNG, KAT2A, PUS7, MAK16, NOM1, ODC1, WDR43, EPOP, REPIN1, CRACR2A, PLD6, ZNF121, WDR12,
PTP4A3, TIMM44, SLC29A1, HEATR1, MGLL, UTP25, SLC5A6, RRP9, TASOR2, FASTKD4, JMJD4, REXO4, DUSP2, NOLC1, KCNQ3, FAM216A, NOP2, PFDN2, TTC27, NOP16, CTU2, SLCO4A1, NEU3, RET, AGPAT5,
UTP15, PDSS1, ANKRD27, SLC17A9, RPP40, SIGMAR1, POLR1B, FCHO1, GBGT1, ZNF485, NCR3LG1, FLNC, PPRC1, ITGAL, RASGRP2, SFXN4, NUFIP1, TOMM40, ARRB1, TMEM120B, CDC42EP1, RRS1, PAICS, C8orf33, NOC3L,
WDR36, GEMIN5, NLN, POLR1C, SUPV3L1, RCL1, MYBBP1A, CTD-2207O23.3, MRM1, NR1D2, PIGW, PNO1, HGH1, TIMM13, NAA25, KNOP1, MTAP, CAMKK2, GK, ATP5MC1, COA7, POLR3E, PLCE1, KBTBD11, EEF2KMT,
MFNG, GPD1L, TRMT5, ANKLE1, CD320, UBIAD1, RRP12, DCAF4, MTSS2, DDX51, EXOSC5, BYSL, DCPS, POLR3D, POLR1G, CHCHD4, STC2, GSPT1, MSTO1, BOP1, AIMP2, DCTPP1, ADISSP, TAF4B, BCL2,
ITGA4, ALDH1A3, PYCR1, ABCE1, AKAP1, DPH2, ZNF593, COQ8A, SAMD10, MYC, CHST4, PWP2, MCRIP2, TRMT61A, NRROS, SLC19A1, ABCB10, TNF, SCLY, TTLL12, ADAMTS1, DHX34, DDX21, ATAD3B, CTB-133G6.1
